Organism: Homo sapiens
Source: Harmonizome dataset NIBR DRUG-seq U2OS MoA Box Gene Expression Profiles
Set type: drug perturbation
Association: gene-drug perturbation associations by differential expression of gene following drug perturbation
Measurement: gene expression by RNA-seq

Increased expression (8):
CDPF1, RPL31, RPL35, RPS21, RPLP1, BAX, RPL35A, FDXR

Decreased expression (4):
RPL11 TMSB4X LRRC37B TPM1

Set: AA-48-GT70_1uM
Dose=1uM, 1-[(6-Aminopyridin-3-yl)methyl]-3-[4-[(1,3-dioxoisoindol-2-yl)methyl]phenyl]urea, NAMPT Inhibitor targeting NAMPT (Novartis, 145965564)
Link: https://pubchem.ncbi.nlm.nih.gov/compound/145965564
